Gene list: BRD-K56343971_vemurafenib_A375_24_h_0.04_um
Species: Homo sapiens
Database: Harmonizome dataset LINCS L1000 CMAP Signatures of Differentially Expressed Genes for Small Molecules
Set type: small molecule perturbation
Association: gene-small molecule associations by differential expression of gene following small molecule perturbation
Measurement: gene expression by L1000 assay

Increased expression (86):
1060P11.3 ABCA8 ACKR3 AHNAK2 ANK3 APOD AQP1 ATP1A2 BDH2 BST2 BTG2 C1QB C1R C1RL CADM1 CCDC92 CDH3 CDKN1B CFB CFI CFLAR CHI3L1 CLEC3B CLU COLEC12
CP CRYAB CST3 CTSO CX3CR1 CXCL14 CXCR4 DDX17 EPHX1 FEZ1 FHL1 GBP1 GJA1 GPM6B GPX3 GSN GSTA4 HLA-DMA IFI27 IFI44L IFI6 IFIT1 IGFBP7 MECOM METRN
ORAI3 PAM PBX1 PDGFD PIR PLCB1 PLEKHB1 PLPP1 PRKAR2B PRUNE2 PTN RBP1 RNASE1 SCRG1 SELENBP1 SELENOP SERPINB6 SESN1 SH3BGRL SLC6A8 SOX2 ST6GALNAC2 STOM SULT1A1 SYNM
TCN1 TFPI TGFBR3 TMEM47 TMT1A TNFSF10 TPSB2 VDAC1 VTCN1 VWA5A WFDC1

Decreased expression (50):
- HES1 (hes family bHLH transcription factor 1)
- MCM5 (minichromosome maintenance complex component 5)
- COL4A2 (collagen type IV alpha 2 chain)
- MAFF (MAF bZIP transcription factor F)
- HAL (histidine ammonia-lyase)
- MYC (MYC proto-oncogene, bHLH transcription factor)
- DDX21 (DExD-box helicase 21)
- IER3 (immediate early response 3)
- CEMIP2 (cell migration inducing hyaluronidase 2)
- PTGER3 (prostaglandin E receptor 3)
- NBL1 (NBL1, DAN family BMP antagonist)
- PDLIM5 (PDZ and LIM domain 5)
- DTL (denticleless E3 ubiquitin protein ligase adapter)
- WASHC4 (WASH complex subunit 4)
- ZBTB18 (zinc finger and BTB domain containing 18)
- KLF10 (KLF transcription factor 10)
- LIF (LIF interleukin 6 family cytokine)
- TGM2 (transglutaminase 2)
- NOP56 (NOP56 ribonucleoprotein)
- MCM10 (minichromosome maintenance 10 replication initiation factor)
- GINS2 (GINS complex subunit 2)
- SOX11 (SRY-box transcription factor 11)
- STX1A (syntaxin 1A)
- MMP9 (matrix metallopeptidase 9)
- FOSL1 (FOS like 1, AP-1 transcription factor subunit)
- EIF5A (eukaryotic translation initiation factor 5A)
- DHRS2 (dehydrogenase/reductase 2)
- MGLL (monoglyceride lipase)
- PHLDA2 (pleckstrin homology like domain family A member 2)
- CCND1 (cyclin D1)
- CD55 (CD55 molecule (Cromer blood group))
- IGFBP3 (insulin like growth factor binding protein 3)
- DUSP4 (dual specificity phosphatase 4)
- CENPU (centromere protein U)
- CDC25A (cell division cycle 25A)
- RRM2 (ribonucleotide reductase regulatory subunit M2)
- DKK1 (dickkopf Wnt signaling pathway inhibitor 1)
- CXCL1 (C-X-C motif chemokine ligand 1)
- CDC45 (cell division cycle 45)
- ANO1 (anoctamin 1)
- DUSP6 (dual specificity phosphatase 6)
- PLAUR (plasminogen activator, urokinase receptor)
- TCL1A (TCL1 family AKT coactivator A)
- HOXB6 (homeobox B6)
- UFM1 (ubiquitin fold modifier 1)
- ACTN1 (actinin alpha 1)
- CD24 (CD24 molecule)
- MICAL2 (microtubule associated monooxygenase, calponin and LIM domain containing 2)
- EPHA2 (EPH receptor A2)
- EMP1 (epithelial membrane protein 1)
